Gene set: Pentoxifylline_NCI-H2122
Species: Homo sapiens
Database: Harmonizome dataset Tahoe Therapeutics Tahoe 100M Perturbation Atlas
Description: Pentoxifylline perturbation in NCI-H2122 cell line (Tahoe Therapeutics)
Set type: drug perturbation
Association: gene-drug perturbation associations by differential expression of gene following drug perturbation
Measurement: gene expression by RNA-seq

Increased expression (100):
ERRFI1 GRB10 PDE4D NAMPT ITGA5 MTUS1 PUM2 SLC7A2 TRA2A BTG1 NCOA3 SGIP1 SNX9 MYH9 IQGAP1 WDR26 SREBF2 DOCK5 STRN3 ZMYND8 PDS5A SHB CDC73 MMAB TOP1
CEP350 MARCHF7 MAML2 MAST4 FOXP1 PKN2 NFE2L1 EGR1 VTI1A PTPN12 SRRM2 EPS8 FDPS ATP2C2 ZNF644 TMEM41B VGF RORA RB1CC1 SCD MAP2K1 ZNF292 ACTN4 TBL1XR1 SMCHD1
PCCA FLNA HMGCS1 RBM25 SEMA4B RIOK3 KMT2C AHNAK USP9X AZIN1 RBM39 SON P4HA1 NCKAP1 LTN1 MPZL1 PTBP3 ACSL3 USP22 HPCAL1 CYRIB FHIP1A AKAP13 TAOK1 SNAP25
BDP1 ARHGAP35 ATP11A KDM3A ARHGAP21 GPC6 PCBP3 PFKFB4 IL6ST DSCAM ANKRD28 HNRNPC PDE4B FOXN3 LDLR KDM4C SDC4 UBR5 B4GALT5 OGA TC2N LOC112694756 PTMS H1-0 PPP1R15A

Decreased expression (100):
GAPDH, TMSB10, AKAP12, TPT1, STAT6, RPS12, RPL35A, MUC16, RPLP0, RPS6, HSP90B1, POTEF, SLC38A1, RPS16, VIM, RPL15, RAB7A, RPS25, TPM4, SERPINE1, RPS8, SEMA3C, FTL, DLG1, S100A6,
RPL37A, RPL12, RPL31, INPP4B, RPS3, RPS24, RPL26, IMMP2L, KRT17, ACTG1, CD55, UBC, BCAR3, PTMA, JMJD1C, RPS20, PABPC1, HSPA5, MBD5, TM4SF1, ASPH, USP34, RPS27A, IGFBP3, DOCK4,
RPLP2, RPL11, RPS5, RPL36, RRBP1, FNDC3B, HDAC9, ERBIN, STC1, CLIP1, RPL28, CALD1, KATNBL1, HLA-A, EIF1, CEACAM5, RPS17, RPL37, P4HB, COG6, LMO7, RPS14, RPL34, SLC2A3, ERC2,
UBE2B, LAMC2, HLA-B, COL8A1, CSTB, TMOD3, SECISBP2L, ERGIC1, RHOA, RPS23, RPL19, RPS27, MYH14, RPTOR, ANXA2, RPLP1, EIF3A, DNAAF9, RPS11, MAP1B, PRKCA, PRKCSH, SF3B1, AKAP9, KRT19
